Organism: Homo sapiens
Source: Harmonizome dataset NIBR DRUG-seq U2OS MoA Box Gene Expression Profiles
Set type: drug perturbation
Association: gene-drug perturbation associations by differential expression of gene following drug perturbation
Measurement: gene expression by RNA-seq

Increased expression (3):
RPS15A ARF6 TCOF1

Decreased expression (2):
- ATL2 (atlastin GTPase 2)
- NFKB2 (nuclear factor kappa B subunit 2)

Gene list: AC-67-PZ77_0.01uM
Dose=0.01uM, Lorlatinib, inhibitor of ALK targeting ALK, ROS1 (Novartis, 71731823)
Link: https://pubchem.ncbi.nlm.nih.gov/compound/71731823
